# MED1

Organism: Homo sapiens
Source: Harmonizome dataset CM4AI KOLF21J CRISPRi Gene Perturbation Atlas
Set type: gene perturbation
Association: gene-gene perturbation associations by differential expression of gene A following perturbation of gene B
Measurement: gene expression by RNA-seq

mediator complex subunit 1. The activation of gene transcription is a multistep process that is triggered by factors that recognize transcriptional enhancer sites in DNA. These factors work with co-activators to direct transcriptional initiation by the RNA polymerase II apparatus. The protein encoded by this gene is a subunit of the CRSP (cofactor required for SP1 activation) complex, which, along with TFIID, is required for efficient activation by SP1. This protein is also a component of other multisubunit complexes e.g. thyroid hormone receptor-(TR-) associated proteins which interact with TR and facilitate TR function on DNA templates in conjunction with initiation factors and cofactors. It also regulates p53-dependent apoptosis and it is essential for adipogenesis. This protein is known to have the ability to self-oligomerize. [provided by RefSeq, Jul 2008] (NCBI Entrez Gene Database, 5469)

Increased expression (283):
ARHGDIG, PRICKLE4, CYP2E1, TMEM176A, ZEB2, NDST4, DGAT2L6, OSGIN1, PNMA5, NOD2, CLEC19A, GSTM5, CELF3, SERPINA11, SLC26A1, KLHL34, PLVAP, TMPRSS11D, INHBC, LRRD1, SLC6A2, CARD18, SLC5A1, WDR87, SCGN,
SLC26A4, OR2AG1, CCL5, GJB3, MEIKIN, CX3CR1, CCDC38, COL15A1, LRRC63, MUC21, PTK6, ATOH8, TRPC5OS, ACY3, NR4A3, F2, TTLL8, RLN3, FOXR1, PLCH2, MEI1, ADH1A, TNFSF10, TAL2, PKD2L1,
GUCY2F, ZNF556, MYRFL, CELA1, TECTB, SPDYE6, SPATA31G1, ANGPTL8, H2BC1, MCHR1, ROPN1L, AVPR1A, GPR35, SPEM1, KRT81, TAF9B, PDC, CEACAM8, DEPP1, G6PC1, PLPP4, CSNK2A2IP, SAXO5, TEKTL1, EXOC1L,
DEFB109B, OR52P1, H2AC1, ODAPH, VXN, CPLANE2, C1QTNF12, OR6F1, APOBEC3H, TMEM40, TLR7, TLR6, MSX1, ULBP2, MEOX1, CALCA, IL31RA, ERVFRD-1, EDAR, KLHL33, CAPN14, PRR18, INSRR, EXOC3L4, XKRX,
IMPG1, OR7D4, NPIPB8, SHC4, PLEK2, PTH, MON1B, UTS2, NR0B1, CLDN22, ACOT1, POU3F2, HSPA1L, LRRIQ3, TAS2R50, BPIFB1, WFDC8, ADAM7, CD59, SLC6A12, CPA2, OSCAR, ZCCHC12, ARR3, C11orf91,
ADIRF, FOSB, RORC, AGXT2, CEACAM16, C17orf107, TIGIT, FNDC8, GFI1B, ANKRD6, LCT, ZNF596, KLK2, OR13G1, SLC25A33, SLC25A31, CAPSL, OSR1, PLA2G2A, IL26, ARHGAP40, SAMD4A, SFTA2, DRC7, QRFP,
OR4D2, SPATA9, LRRC15, SPEF1, LY96, CPA1, FZD1, ZC3H12D, TPPP3, DMRT2, VAV1, CA5A, NLRP14, SLC7A8, MST1, GCSAML, PSD2, SOST, KRTAP13-4, NR2F2, RHAG, MMP12, PIK3R6, LRRC31, GPRC5D,
NLRP9, AKR7L, ANXA8, PITX2, PRG2, CCDC87, CCDC89, DCST1, OXER1, MMEL1, SLITRK6, DAND5, TGM2, ALOX15B, CD96, ACTN2, C9orf40, PAXIP1, UNC5CL, TULP3, SCAPER, CCNB1, ASPM, H2AC6, ANKIB1,
MTERF1, KCND3, CALHM2, TNFRSF13B, NOP9, ZNF396, C1GALT1, THUMPD2, ZNF410, SCAF4, MYH10, ZNF419, PCNX2, OAS3, NPIPB15, CCNT2, USP21, RSPH6A, SHANK1, CRLF2, ABHD18, PDS5A, GPAM, NOXRED1, RBM19,
CPEB3, FBXO47, GJA5, VWA8, PCDH11X, ASIC2, GOLM1, H2BC11, CALD1, FBXO24, PKIA, RBMX2, GABPB1, POT1, MMP2, PACSIN1, EXOSC6, LIMCH1, TSPAN6, PYROXD2, GOLGA4, C8orf76, MED9, PSMD8, RPL7L1,
DYNLRB1, PLXNA2, TM6SF2, H3C14, SMIM31, UCMA, REP15, C8orf74, ELL2, SCAP, ZBTB6, DIAPH1, PPFIBP1, ZNF490, MRNIP, SMU1, HES6, C5orf15, HIRIP3, SDCBP, PPARA, OSMR, ASB13, CHD5, EFEMP2,
GPRC5C, ZNF264, SLC30A9, C21orf58, SLC23A1, ASTN2, ATP7A, NAGPA

Decreased expression (154):
GPR55, ALOX15, TOMM7, KCNT1, ANKRD2, FAM186B, FGF18, MT1X, SPATA32, TMEM150B, TMEM196, AANAT, DACT3, EBF2, OR56A1, LEF1, CHRDL2, SIM2, EPAS1, MTDH, EEF2, SLC4A9, AADACL3, RPLP1, RPS11,
BEST3, ARL5C, TLE6, CLDN9, OC90, MMP20, TP53INP2, GOLGA6L7, PTPN20, UBE2L5, PDLIM1, SPHKAP, NSG2, TAPBPL, RPS20, HTD2, COL17A1, GREP1, FBXO15, CBX4, CCN3, PHACTR1, CDHR4, MAP3K4-AS1, CD24,
RARRES2, RAB37, MED1, RPS12, DYNLT2B, ASNS, RPLP2, CHEK2, CTBP2, RPS25, NDST3, METRN, MRPL14, FBL, RPL41, S100A11, PIP4K2A, FH, PLEKHF2, CAPN11, GPRASP2, PHACTR2, RPL10, VIM, PACRG,
UCP2, FRS2, HSD17B7, TNFRSF11A, SORBS2, TSPAN9, NME2, FBXL2, TBL3, RPLP0, RBP7, NPC2, RRP36, RPL28, SYNPO, TUBB2B, GGCT, TMED10, NR1H3, RPS18, TOP3A, RPL9, RPL34, STBD1, ALPL,
KIAA0825, LETM2, GLMN, ESR2, NPM3, HPDL, DTD2, LINGO3, ZNF550, ZNF384, ZYG11B, RABL2A, EIF2S2, POGLUT1, PTMA, ATF4, KDM1A, RPS28, PELO, DNMT3B, SPIN2B, WDR70, BCAS4, LANCL1, SOX4,
SFN, H4C4, ACADVL, ITPR2, PMPCB, PLA2G4B, RASL11A, ALKAL1, LOC114841035, PRICKLE3, PHYHIPL, RPS17, MIS12, PALLD, PYY, PNRC2, SNX8, YTHDF1, RASGEF1A, RBFOX1, B3GALT1, TOMM20, PNMA6A, TIMM50, CEP76,
POPDC3, C1orf50, CERS1, MED22
